# Htt Down-Regulated Genes In Mouse MEFs GSE11139

Organism: Homo sapiens
Source: Enrichr library HDSigDB Human 2021
Set type: gene signatures collected for Huntington's disease research
Resource: https://www.hdinhd.org/

Genes (195):
AMMECR1 ANKRD12 ANKRD34B AP3S1 AQP7 AQP7B AQP7P3 ARHGEF25 ARMCX1 AS3MT ATP8A2 AZI2 BCAN BCL2L2 BCL3 BCL6B BCS1L BMP1 BMP2K BPIFA2 CACNA1F CAP1 CBX8 CCDC32 CCL21
CD276 CD79A CDC34 CDC37 CDK2 CDKN2A CELF4 CETN3 CHST5 CHST6 CLIP1 CPNE1 CRH CRTAP CRYBB1 CSF1 CYLC1 CYP1B1 CYP2J2 CYTH4 DAO DCTN4 DDX50 DISP1 DLEU7
DMTF1 DPYSL2 DVL3 DYNC1H1 EEF1G EFHC2 EMC8 EMILIN3 ERAL1 EREG ERGIC3 ERN1 FAM219B FBXL14 FBXW12 FCHSD1 FHIP2A FJX1 FKBP2 FOXB2 FXN FYTTD1 GALNT11 GDI2 GDPGP1
GJA1 GJA8 GMPPA GNB1L GPATCH8 GPC5 GRIN3B GSTA1 GSTA2 GSTA3 GSTA5 GSX1 H3C13 H3C14 H3C15 H3C2 HHIP HNRNPA1 HNRNPA1L2 HNRNPA1L3 HSP90AA1 HSP90AA4P HSP90AB1 HSP90AB3P HYKK
ITGB6 KCNC3 KCTD18 KDM4A KIAA1328 KIF21A KRTAP5-10 KRTAP5-2 KRTAP5-7 LAMP5 LPCAT1 LRRC25 LSM12 LUC7L3 MAGEA10 MAGEA11 MAGEA3 MAGEA4 MAGEA6 MAGEA8 MAGEA9 MAGEA9B MAGEB1 MAGEB2 MAGEB4
MAGEB6 MAGEB6B MAP3K7CL MAPK6 MNDA MPZL1 MX1 MX2 NEURL1 NIN NIPSNAP3A NIPSNAP3B OSTF1 OTOP1 PACC1 PDE1C PDE6D PHLPP1 PIGM PIN1 PKD1L2 PLAAT3 PLD2 PPP6R3 PRL
PRPS2 PTPDC1 PXDC1 PYHIN1 RAB11B RAD23A RASSF5 RBFOX1 RBFOX2 REV1 RFX5 RNF166 RPLP2 SLC24A2 SLC25A38 SLC2A2 SLC35A5 SLURP2 SNU13 SREK1 STK32B STOX1 TACC1 TASL TBC1D21
TBX19 TCAP TCF21 TFAM TGFB2 TLR2 TM9SF3 TMEM128 TNRC18 TRAF6 TUBB TXNDC15 UNC119B USF2 VCAN VCF1 VDAC3 WDR62 WNK4 ZNF423

Study: GSE11139
